Organism: Homo sapiens
Source: Harmonizome dataset CM4AI KOLF21J CRISPRi Gene Perturbation Atlas
Set type: gene perturbation
Association: gene-gene perturbation associations by differential expression of gene A following perturbation of gene B
Measurement: gene expression by RNA-seq

Increased expression (238):
FAM3D, SSTR1, HORMAD2, PGBDF, NCF4, AZGP1, GSTM5, GJB3, UCP3, FOXR1, SLC30A4, HES4, IZUMO3, RAET1E, NRN1, SRL, RNF17, MYBPHL, CARD18, MAP3K7CL, SLC5A9, FAM180B, ZNF492, MUSK, GABRA6,
ASPA, SYCE3, OC90, MUC22, NAA11, HLA-DRB5, MRC1, AIPL1, CRYAA, MPP4, CLCF1, DPPA3, RLN1, DIRAS3, ADAD2, CA1, FHL5, GFI1, BRINP3, PTGER1, KCNE2, CD68, CRH, ALDH8A1, FPR2,
FAM90A12, TRARG1, RTL9, MARCHF10, PHF24, ZNF726, PNLIPRP1, ADGRG3, OR2T8, MLN, FOXN4, BNIP5, CATSPERZ, DRC11L, DRC5, SMIM32, PPIAP39, PRRT1B, MYMK, PEAK3, UBE2L5, SEPTIN12, TMEM225B, TMPRSS7, ACSL5,
ASB4, EXOC3L1, CREB3L3, TBX3, DNASE2B, SCN10A, CD48, ARL5C, MAP1LC3C, PTPRH, PRB4, CCR9, MS4A13, BDKRB1, TTR, OR7D2, MS4A5, PRG3, GPR85, PABPC1L2A, TAS1R1, FGFBP2, PGA5, PTTG2, SMCO1,
HS3ST6, KLF1, PRM1, SLC6A17, SLC52A1, APOC2, CBX8, RANBP3L, FAM209B, DRD2, BAHCC1, NTN5, CPSF4L, KCNF1, APOF, FNDC1, KCNK4, BRDT, CTLA4, LYG2, THTPA, SPANXN4, CYP2C18, KCNN4, ISL1,
TEKT2, SLC38A3, CTRB1, RGS4, LGALS12, FOXF1, TSPAN19, GPR150, RIN1, TTC24, LRRC24, IDI2, PRH2, P2RX1, KLK15, KLK14, UTS2B, ARL13A, TF, TPPP3, SCNN1B, ACSBG2, PRSS38, LY6G6C, PTPN7,
DMTN, NEUROD1, NLRP3, TECRL, OR2B6, SHISA3, TMEM86B, NPR3, KCNJ10, ADAM21, FOXP3, ST18, A1CF, PRSS50, FOSB, POTEI, DSPP, P2RX7, PAG1, HCAR1, RBP3, SERPIND1, CD3G, ZNF474, PASD1,
R3HDML, CMKLR1, MARCHF9, TFAP2E, TDRD12, MYOZ1, SEMA5A, APOLTP, SON, MFNG, ZNF281, ZFAND1, PMP22, FMO1, SLC22A1, LDHAL6A, KCNK2, PIWIL2, FBXW4, PINX1, LAIR1, DIPK1B, CIPC, ELF1, DYNLL2,
PSMB6, OVOL2, TMEM215, TJP1, GNGT2, SMIM45, ZNF684, APP, RUSF1, ZNF681, USP22, HAUS2, SERINC1, CCNG1, MATN1, ASS1, KCNMB1, CD83, CDK5, TRIM35, SLC16A7, TKFC, GALNT1, VPS35L, APPL2,
PTPN5, PUS7, LIN37, ZNF540, DPY19L1, PPWD1, CFAP46, MMP17, ADNP2, PTK7, DDX31, ZNF345, ATF5

Decreased expression (102):
- C1orf202 (chromosome 1 open reading frame 202)
- RASA4B (RAS p21 protein activator 4B)
- TBX15 (T-box transcription factor 15)
- OLIG1 (oligodendrocyte transcription factor 1)
- SLC39A4 (solute carrier family 39 member 4)
- THRSP (thyroid hormone responsive)
- EIF1 (eukaryotic translation initiation factor 1)
- MYL5 (myosin light chain 5)
- VENTX (VENT homeobox)
- PRSS21 (serine protease 21)
- MMRN2 (multimerin 2)
- NLRP1 (NLR family pyrin domain containing 1)
- TNMD (tenomodulin)
- KCNJ11 (potassium inwardly rectifying channel subfamily J member 11)
- CYB561D1 (cytochrome b561 family member D1)
- ZEB2 (zinc finger E-box binding homeobox 2)
- SPACA9 (sperm acrosome associated 9)
- HPSE (heparanase)
- RGP1 (RGP1 partner of RAB6A GEF complex)
- SMTNL1 (smoothelin like 1)
- F5 (coagulation factor V)
- CFAP52 (cilia and flagella associated protein 52)
- NPIPB7 (nuclear pore complex interacting protein family member B7)
- FIZ1 (FLT3 interacting zinc finger 1)
- GJD2 (gap junction protein delta 2)
- HAPLN2 (hyaluronan and proteoglycan link protein 2)
- SCN4A (sodium voltage-gated channel alpha subunit 4)
- MAP3K6 (mitogen-activated protein kinase kinase kinase 6)
- ABCC3 (ATP binding cassette subfamily C member 3)
- KCNJ12 (potassium inwardly rectifying channel subfamily J member 12)
- SLCO2B1 (solute carrier organic anion transporter family member 2B1)
- JSRP1 (junctional sarcoplasmic reticulum protein 1)
- ABCA13 (ATP binding cassette subfamily A member 13)
- C11orf96 (chromosome 11 open reading frame 96)
- ZC3H11D (zinc finger CCCH-type containing 11D)
- C2CD4D (C2 calcium dependent domain containing 4D)
- GCNT3 (glucosaminyl (N-acetyl) transferase 3, mucin type)
- TEX11 (testis expressed 11)
- FOXO3B (forkhead box O3B)
- HNRNPH3 (heterogeneous nuclear ribonucleoprotein H3)
- BTBD17 (BTB domain containing 17)
- SZRD1 (SUZ RNA binding domain containing 1)
- MRPS27 (mitochondrial ribosomal protein S27)
- HELZ2 (helicase with zinc finger 2)
- ERC2 (ELKS/RAB6-interacting/CAST family member 2)
- ARL9 (ARF like GTPase 9)
- NRBP1 (nuclear receptor binding protein 1)
- EIF3A (eukaryotic translation initiation factor 3 subunit A)
- CBARP (CACN subunit beta associated regulatory protein)
- ZNF341 (zinc finger protein 341)
- CEP63 (centrosomal protein 63)
- PABPC5 (poly(A) binding protein cytoplasmic 5)
- CLIC2 (CLIC family member 2)
- ATP6V1F (ATPase H+ transporting V1 subunit F)
- CBY3 (chibby family member 3)
- SLITRK4 (SLIT and NTRK like family member 4)
- EIF2B2 (eukaryotic translation initiation factor 2B subunit beta)
- STX12 (syntaxin 12)
- MRPL41 (mitochondrial ribosomal protein L41)
- ZNF217 (zinc finger protein 217)
- TUBB3 (tubulin beta 3 class III)
- CLK2 (CDC like kinase 2)
- MATN2 (matrilin 2)
- PPM1D (protein phosphatase, Mg2+/Mn2+ dependent 1D)
- RNF167 (ring finger protein 167)
- DDOST (dolichyl-diphosphooligosaccharide--protein glycosyltransferase non-catalytic subunit)
- ZNF723 (zinc finger protein 723)
- BRME1 (break repair meiotic recombinase recruitment factor 1)
- CALHM6 (calcium homeostasis modulator family member 6)
- COL12A1 (collagen type XII alpha 1 chain)
- FNDC5 (fibronectin type III domain containing 5)
- BATF3 (basic leucine zipper ATF-like transcription factor 3)
- ABCG2 (ATP binding cassette subfamily G member 2 (JR blood group))
- ELFN1 (extracellular leucine rich repeat and fibronectin type III domain containing 1)
- SYNM (synemin)
- LIMCH1 (LIM and calponin homology domains 1)
- ATF4 (activating transcription factor 4)
- NRG2 (neuregulin 2)
- C5orf47 (chromosome 5 open reading frame 47)
- SIAE (sialic acid acetylesterase)
- TTC6 (tetratricopeptide repeat domain 6)
- APCDD1L (APC down-regulated 1 like)
- ARMC2 (armadillo repeat containing 2)
- COL11A1 (collagen type XI alpha 1 chain)
- NAP1L4 (nucleosome assembly protein 1 like 4)
- A2M (alpha-2-macroglobulin)
- ING2 (inhibitor of growth family member 2)
- RAB33A (RAB33A, member RAS oncogene family)
- LAMA2 (laminin subunit alpha 2)
- JMJD7 (jumonji domain containing 7)
- ZFR (zinc finger RNA binding protein)
- MANBAL (mannosidase beta like)
- AP1S2 (adaptor related protein complex 1 subunit sigma 2)
- RANBP3 (RAN binding protein 3)
- RECQL4 (RecQ like helicase 4)
- RNF10 (ring finger protein 10)
- SH3RF1 (SH3 domain containing ring finger 1)
- ILF2 (interleukin enhancer binding factor 2)
- HARS2 (histidyl-tRNA synthetase 2, mitochondrial)
- RELT (RELT TNF receptor)
- HERC6 (HECT and RLD domain containing E3 ubiquitin protein ligase family member 6)
- CCDC171 (coiled-coil domain containing 171)

Gene set: HIF1A
hypoxia inducible factor 1, alpha subunit (basic helix-loop-helix transcription factor). This gene encodes the alpha subunit of transcription factor hypoxia-inducible factor-1 (HIF-1), which is a heterodimer composed of an alpha and a beta subunit. HIF-1 functions as a master regulator of cellular and systemic homeostatic response to hypoxia by activating transcription of many genes, including those involved in energy metabolism, angiogenesis, apoptosis, and other genes whose protein products increase oxygen delivery or facilitate metabolic adaptation to hypoxia. HIF-1 thus plays an essential role in embryonic vascularization, tumor angiogenesis and pathophysiology of ischemic disease. Alternatively spliced transcript variants encoding different isoforms have been identified for this gene. [provided by RefSeq, Jul 2011] (NCBI Entrez Gene Database, 3091)
